Organism: Homo sapiens
Source: Harmonizome dataset CMAP Signatures of Differentially Expressed Genes for Small Molecules
Set type: small molecule perturbation
Association: gene-small molecule associations by differential expression of gene following small molecule perturbation
Measurement: gene expression by microarray

Increased expression (97):
LAMA4, PPP1R14D, ZNF230, FGF6, DOCK6, MPL, TBKBP1, MMP25, MMP3, SDHD, ST7, YIPF4, NRP2, PMCHL1, UGT2B15, TNFRSF25, IFNA14, NR5A2, RIF1, SCN11A, ADGRB1, REM1, NFKB2, KCNMA1, GPT,
CYP4F8, APBA3, CRYGC, S100A8, SH3BP2, DOCK9, ABCA7, PKNOX2, PGLYRP4, ATXN2L, WSCD1, KLHL3, C10orf95, RTN2, MAP4K2, IL9R, IL4R, CHRNB4, NEB, ARHGEF6, HAND1, TRIP11, GBP1, ADAMTS20, APOM,
SEMA4G, ZFP36L1, MT4, VPS16, GIPR, COL1A1, IGLV3-19, GPATCH2L, ICA1, GAD1, PPIAL4A, MAGEH1, NT5M, KLF3, EPB41L1, YOD1, ARC, DSPP, ERG28, HFE, HAMP, NR3C1, LHX1, SYNPO, TBX21,
VPS45, FXYD2, PMFBP1, GPM6A, KCNJ1, LILRA1, WNT10B, DRD2, FTO, BNIP2, TNFRSF10B, HPGD, CLTB, ST8SIA3, HROB, GOSR2, MACF1, ZNF280A, DNAL4, CTSZ, BDKRB2, OR1G1

Decreased expression (98):
ABHD18, AGPAT3, AKIRIN1, ALOX12P2, ANKRD36, APPL2, ATAD5, BFSP1, CA11, CCDC186, CCDC85C, CCZ1B, CHST8, CIC, CISH, CPAP, CSTA, CTDP1, CWF19L1, DFFB, DHRS11, DSCAM, DUSP2, EXOC5, FAM114A2,
FAM169A, FAM222B, FBXO31, GALK1, GFPT2, GINS4, GMPR, GNA13, GPX2, GTF2A1, GTF2H3, GTF2I, H4C3, HIRA, HMGB3P1, HOOK1, HSPA1L, IFT81, IKZF5, KIZ, KLHL25, LARP6, LCP1, LOC730101, LRP2,
LTBP2, LYRM2, MBNL3, MBTD1, MEFV, MIS18BP1, NDE1, NDUFAF7, NIPAL2, NLK, NNT, NOD1, NR1D2, NRSN2, OTUB2, OXTR, PCDHB8, PCYOX1, PEX26, PIK3R2, PRICKLE3, PRSS16, RAB3A, RAB3IL1, RFWD3,
RNF126P1, ROM1, RP2, RPL23AP32, SIX1, SLC39A7, SLC9A2, SLIT2, SMIM14, SNX16, SPINK4, SYTL2, TBC1D17, TM7SF3, TNFRSF11A, TTBK2, TUBA3C, TUT1, USP18, USP36, XPNPEP3, ZKSCAN1, ZNF324

Gene set: tolazoline-4844
